Set: (S)-Crizotinib_NCI-H2030
Species: Homo sapiens
Database: Harmonizome dataset Tahoe Therapeutics Tahoe 100M Perturbation Atlas
Description: (S)-Crizotinib perturbation in NCI-H2030 cell line (Tahoe Therapeutics)
Set type: drug perturbation
Association: gene-drug perturbation associations by differential expression of gene following drug perturbation
Measurement: gene expression by RNA-seq

Increased expression (100):
- HSP90AA1 (heat shock protein 90 alpha family class A member 1)
- HMGCS1 (3-hydroxy-3-methylglutaryl-CoA synthase 1)
- PCBP2 (poly(rC) binding protein 2)
- CCNL1 (cyclin L1)
- WDR43 (WD repeat domain 43)
- NUP58 (nucleoporin 58)
- TOP2A (DNA topoisomerase II alpha)
- SREK1 (splicing regulatory glutamic acid and lysine rich protein 1)
- BCLAF1 (BCL2 associated transcription factor 1)
- MSN (moesin)
- RNF145 (ring finger protein 145)
- CYP51A1 (cytochrome P450 family 51 subfamily A member 1)
- ADAM17 (ADAM metallopeptidase domain 17)
- EDIL3 (EGF like and discoidin domains 3)
- HDGF (heparin binding growth factor)
- RAB6A (RAB6A, member RAS oncogene family)
- PHLDA1 (pleckstrin homology like domain family A member 1)
- PNN (pinin, desmosome associated protein)
- SCD (stearoyl-CoA desaturase)
- IDI1 (isopentenyl-diphosphate delta isomerase 1)
- EIF5 (eukaryotic translation initiation factor 5)
- UBA6 (ubiquitin like modifier activating enzyme 6)
- KTN1 (kinectin 1)
- APLP2 (amyloid beta precursor like protein 2)
- RTN4 (reticulon 4)
- TPM3 (tropomyosin 3)
- SRSF5 (serine and arginine rich splicing factor 5)
- FDPS (farnesyl diphosphate synthase)
- DHX15 (DEAH-box helicase 15)
- PDIA6 (protein disulfide isomerase family A member 6)
- SSRP1 (structure specific recognition protein 1)
- CNOT6L (CCR4-NOT transcription complex subunit 6 like)
- ZNF410 (zinc finger protein 410)
- HNRNPR (heterogeneous nuclear ribonucleoprotein R)
- XPO1 (exportin 1)
- CHN1 (chimerin 1)
- PPP3CA (protein phosphatase 3 catalytic subunit alpha)
- MSMO1 (methylsterol monooxygenase 1)
- RPL3 (ribosomal protein L3)
- RPL21 (ribosomal protein L21)
- ADAM9 (ADAM metallopeptidase domain 9)
- HNRNPM (heterogeneous nuclear ribonucleoprotein M)
- RNPS1 (RNA binding protein with serine rich domain 1)
- NAMPT (nicotinamide phosphoribosyltransferase)
- IBTK (inhibitor of Bruton tyrosine kinase)
- ANXA5 (annexin A5)
- NCEH1 (neutral cholesterol ester hydrolase 1)
- SP3 (Sp3 transcription factor)
- MATR3 (matrin 3)
- HNRNPH3 (heterogeneous nuclear ribonucleoprotein H3)
- NCKAP1 (NCK associated protein 1)
- PRPF8 (pre-mRNA processing factor 8)
- MIS18BP1 (MIS18 binding protein 1)
- DLGAP5 (DLG associated protein 5)
- NPM1 (nucleophosmin 1)
- KIF23 (kinesin family member 23)
- SQLE (squalene epoxidase)
- PAICS (phosphoribosylaminoimidazole carboxylase and phosphoribosylaminoimidazolesuccinocarboxamide synthase)
- HP1BP3 (heterochromatin protein 1 binding protein 3)
- SYNCRIP (synaptotagmin binding cytoplasmic RNA interacting protein)
- CASC3 (CASC3 exon junction complex subunit)
- SNAPC1 (small nuclear RNA activating complex polypeptide 1)
- HSP90AB1 (heat shock protein 90 alpha family class B member 1)
- TBK1 (TANK binding kinase 1)
- RASSF8 (Ras association domain family member 8)
- ELOVL5 (ELOVL fatty acid elongase 5)
- NPC1 (NPC intracellular cholesterol transporter 1)
- CABIN1 (calcineurin binding protein 1)
- FXR1 (FMR1 autosomal homolog 1)
- LUC7L3 (LUC7 like 3 pre-mRNA splicing factor)
- CDK2AP2 (cyclin dependent kinase 2 associated protein 2)
- POLR2B (RNA polymerase II subunit B)
- HMGCR (3-hydroxy-3-methylglutaryl-CoA reductase)
- ACSL3 (acyl-CoA synthetase long chain family member 3)
- NUP153 (nucleoporin 153)
- CTNNA1 (catenin alpha 1)
- KDM6A (lysine demethylase 6A)
- SOAT2 (sterol O-acyltransferase 2)
- ANP32E (acidic nuclear phosphoprotein 32 family member E)
- MYEF2 (myelin expression factor 2)
- AZIN1 (antizyme inhibitor 1)
- EZR (ezrin)
- KDM1A (lysine demethylase 1A)
- HYOU1 (hypoxia up-regulated 1)
- RCOR1 (REST corepressor 1)
- SEC23A (SEC23 homolog A, COPII component)
- SCAF4 (SR-related CTD associated factor 4)
- CENPI (centromere protein I)
- SPAG5 (sperm associated antigen 5)
- FADS2 (fatty acid desaturase 2)
- SRSF11 (serine and arginine rich splicing factor 11)
- IMMT (inner membrane mitochondrial protein)
- MIER1 (MIER1 transcriptional regulator)
- EIF5B (eukaryotic translation initiation factor 5B)
- DDAH1 (dimethylarginine dimethylaminohydrolase 1)
- SNX3 (sorting nexin 3)
- CITED2 (Cbp/p300 interacting transactivator with ED-rich tail 2)
- SHCBP1 (SHC binding and spindle associated 1)
- AGFG1 (ArfGAP with FG repeats 1)
- CDK1 (cyclin dependent kinase 1)

Decreased expression (100):
GAPDH, MT2A, FTL, TMSB10, VIM, HSPA5, ACTG1, ROBO2, IER3, THSD4, RPL19, PITPNC1, TM4SF1, TFPI2, EIF1, TPT1, PDE4D, S100A6, RPLP1, ERO1A, PTMA, IGF2, CXCL8, DOCK4, RPS21,
CAVIN1, S100A10, RPL23, CMIP, BASP1, RPS8, RPL35A, COXFA4L3, KYNU, AP2B1, ASPH, SVIL, DOCK5, RPS4Y1, AHNAK, SAMD4A, RPL8, HLA-B, ANXA2, RPS27A, CYP1B1, MYL12B, SHANK2, IGFBP3, RPS29,
ASAP1, RPL34, DENND4A, BICC1, CSGALNACT1, EGFR, MAML3, RPL11, SIPA1L1, ARIH1, RPS25, VPS13B, RAB1A, FAM107B, LMNA, PLOD2, GLIS3, RPS24, RPL26, CFLAR, RPL32, DST, RPL31, LOC112694756, GRAMD1B,
RPS15, AGAP1, CUX1, LDHA, FNDC3B, RPLP0, SERF2, TPM4, FTH1, PTK2, PM20D1, RPS16, RPL36, USP34, PARD3, S100A9, RAD21, STC1, SLC38A2, RPS5, APP, UBC, RPL7, FUS, RPS19
